# LJP009 A549 24H-RAF 265-0.37

Organism: Homo sapiens
Source: Enrichr library LINCS L1000 Chem Pert
Set type: genes differentially expressed after treatment with a drug or compound
Resource: https://clue.io/

Up-regulated or higher (11):
- ASNS (asparagine synthetase (glutamine-hydrolyzing))
- BCHE (butyrylcholinesterase)
- G0S2 (G0/G1 switch 2)
- GREM1 (gremlin 1, DAN family BMP antagonist)
- IFITM1 (interferon induced transmembrane protein 1)
- MOCOS (molybdenum cofactor sulfurase)
- PCK2 (phosphoenolpyruvate carboxykinase 2, mitochondrial)
- PRDX2 (peroxiredoxin 2)
- SLC1A4 (solute carrier family 1 member 4)
- SLC7A11 (solute carrier family 7 member 11)
- TFF3 (trefoil factor 3)

Down-regulated or lower (5):
CD24, CD59, CLU, KLK6, TM4SF1
